# CPC006 LOVO 6H-tl hras26 brd-k01877528-10.0

Organism: Homo sapiens
Source: Enrichr library LINCS L1000 Chem Pert
Set type: genes differentially expressed after treatment with a drug or compound
Resource: https://clue.io/

Up-regulated or higher (75):
AAGAB, AAK1, AASS, ACRV1, ACTG1, ADH5, AKAP9, ALDH18A1, ALDOB, APEH, APOC4, ASGR2, ATP2B1, BMP8A, BRCA2, CCDC198, CCND2, CDC14A, CDK10, CDKN1B, CDYL, CEP72, CLDN7, DCAF11, DDB2,
DDX18, DICER1, DSG2, DUSP6, ECEL1, EIF1AX, EPB41L1, EPS8, FAM234B, FGA, HSD17B11, ICMT, ID4, IDH3G, IL16, INF2, ING1, ITGA2B, ITGA5, ITGB3, KATNA1, KRT12, KRT6A, LEPR, LOC644450,
MAP1LC3B, MAP3K3, MAU2, MBNL1, MIS18A, MLNR, NARS1, NOS3, NPBWR2, NR2F6, OSM, PHACTR1, PMP22, PMPCA, PNLIPRP2, PRY, PTK2B, RARB, SLC27A3, SMC1A, SSBP2, ST3GAL6, TBC1D1, XK, ZWILCH

Down-regulated or lower (53):
ZNF821, CDH6, ARPC4, POLR1HASP, ZNF83, IGFBP1, CD40, NTRK2, MAP3K4, CCL22, ITGA8, ZNF839, ZNRF4, TMCO1, ZPBP, ZSCAN16, ZYX, C2CD2, NRSN2, FPGS, FERMT2, ZP2, CCNC, NCK2, GYG2,
EYA2, ASF1B, LDB3, HLA-DRA, ZSCAN12, ZNF93, BLMH, PLXNA1, IQGAP1, SLC2A6, ZNHIT1, ZNF91, ZRSR2, ZZEF1, AQP4, AKAP9, ETF1, HADHB, CALU, SLC38A7, HNRNPH2, ZNF84, RNPS1, DDX27, PPP1R12B,
CHD7, FOS, NALF2
